Organism: Homo sapiens
Source: Enrichr library LINCS L1000 Chem Pert
Set type: genes differentially expressed after treatment with a drug or compound
Resource: https://clue.io/

Up-regulated or higher (197):
CNTN1, ECH1, TLCD3A, SSBP2, DDX18, REG1CP, HNF4G, NUSAP1, ADH5, FERRY3, CALU, ANP32A, PKP3, CEP76, ARID5B, CHRNA1, FGF17, CACNG4, ANKRD17, ASMTL, MAIP1, FAM149B1, DDX49, KXD1, ITGA5,
ERLIN1, DNAL4, ARC, SIRT3, HSF1, SPEN, HLA-C, DGCR11, NOP16, ITGA6, ITGA4, FAIM, CCDC59, HDGFL3, UBQLN2, FSTL3, C11orf24, MELK, DDX28, ARMC1, DCLRE1C, GNL3LP1, PHGDH, PAX4, OXSR1,
HOMER2, TOMM70, C2, CDC40, PTPN1, CCL25, BBX, ATPAF2, RFC2, CRABP1, HSPA13, GYS1, IRS4, POLR1HASP, SLC25A14, ASRGL1, EHD2, CFH, FBXL12, APOE, GABRB3, RHOV, BMP4, TPM1, RITA1,
WASHC4, ZC3H7B, GPR107, CCR9, COPS7A, COL5A3, XPNPEP1, CROCC, FNBP1, CSF3R, VAPB, ZPBP, ABCA5, AKR1B1, LAP3, SH3BP5, RPA2, CDV3, ANKRD10, COQ8B, STXBP2, TACR1, AMDHD2, ZNF93, DPM2,
COMMD10, DPYSL3, POLE2, PPP6C, HSP90B1, FBXO9, CSPG5, FOXC2, COBL, ZRSR2, BAP1, APBA1, CHD7, PSIP1, PWP1, SMC1A, ZNRF4, ZNHIT1, EIF1AX, BAIAP2, ADCYAP1, CZIB, CPD, COPZ2, CACNG5,
ELF5, PCM1, CTBP1, SLC35A1, PRCP, BAG4, BSPRY, DNAH9, GLP1R, VWA7, GALNS, CDHR1, ZNF586, CYLD, ATRAID, C11orf71, GZMA, CYTH1, EVL, CEP104, FOXF1, DDX31, UBE3B, HNRNPM, AURKA,
CD99, STIMATE, NOX4, CENPI, CBLL1, LOXL1, C1orf35, URI1, ZNF839, COG7, FUT6, ACTG1, SYK, MAP3K7, AR, FSCN1, PLCE1, HERC6, TRIM13, HEMK1, AIF1, HACD3, CD59, JPT2, CTNS,
PRR15L, PTK2B, EIF6, NIPSNAP1, ATP8B3, COL8A2, NREP, C5, AGAP2, HSD17B11, ZP2, HSPH1, AKAP8L, EZH1, DICER1, ANXA4, IGHM, ZWINT, HCG4B, SYNGR3, AOC4P, SMNDC1

Down-regulated or lower (176):
AAGAB, ABI2, ACAA2, ACTB, ACTL7A, ADAM5, ADAM8, ADCY1, ADCY9, ADD3, AFM, ALDH9A1, ALDOA, ALOX5AP, ANK2, APIP, APMAP, APOA1, APOC4, ARHGAP26, ARL1, ASB8, ASGR2, ASMT, ASTN1,
ATIC, ATOX1, ATP2A3, ATP6V1D, ATXN7L1, BABAM2, BBS10, BCAR3, BCL6, BCL7A, BID, BMP7, BPIFA1, BRD4, C14orf93, CACNG1, CACNG2, CAPN3, CASP10, CASP7, CASQ2, CCL18, CCL8, CCT5, CD320,
CD7, CDC14B, CDC16, CENPA, CEP135, CES3, CHD3, CHMP7, CIAPIN1, CLEC1B, CLEC5A, CLN5, CLPP, CMPK1, CNOT3, CNOT4, CNOT8, COMT, COPB2, COX7A2, COX7B, CPNE3, CR2, CRYBB1, CST7,
CTNNA1, DBP, DEGS1, DHX9, DNAH3, DSP, DUSP3, DYRK1B, EBP, EFCAB14, ELAVL4, ELK4, ENPP1, ERG28, ESYT1, ETAA1, EXOC2, FAM184A, FAM86B1, FBXO11, FBXW4P1, FH, FLAD1, FYN, FZD7,
FZD9, GABBR2, GALE, GJA8, GNPAT, GPD2, GPR161, GRB14, GRK3, GUCY1A2, HAND2, HAP1, HIF1A, HLA-DRA, IARS2, IFI44L, IGFBP1, IKBKE, IL1R1, INF2, ING1, JMJD6, KCNK15, KCNMA1, KIF14,
KIFBP, LBR, LILRA2, LOC644450, LPCAT4, LRRC41, LSR, MEAK7, MEF2C, MEST, MSH6, MTCL1, MYL9, NENF, NIBAN1, NPRL3, NQO2, NR2E3, NR4A3, NRG1, NRP1, NRSN2, NRTN, NTRK2, PAK6,
PATJ, PGGHG, PLEKHJ1, PLSCR1, POP4, PPP1R14B, PRAMEF12, PRMT8, PSME1, PSMG1, RPS6, SACK1E, SLC35F6, SOS2, STAT5B, STX4, SYNE2, TARBP1, TIMM17B, TMEM230, TOR1A, WBP1L, WIPF2, ZDHHC6, ZNF329,
ZNF451

Gene list: CPC012 MCF7 24H-BRD-K32896438-10.0
